Organism: Homo sapiens
Source: Harmonizome dataset NIBR DRUG-seq U2OS MoA Box Gene Expression Profiles
Set type: drug perturbation
Association: gene-drug perturbation associations by differential expression of gene following drug perturbation
Measurement: gene expression by RNA-seq

Increased expression (15):
GAPDH, MRPL13, RNF181, HDAC5, TMEM258, RPS15, UBA52, RPS5, SERF2, RPL15, RPL28, PHPT1, LSM7, PCBD1, TBCB

Decreased expression (3):
C1orf174, NDUFAF8, PKN2

Gene list: CB-03-EP53_10uM
Dose=10uM, 1-(2-Chlorophenyl)biguanide, 5-HT3 receptor agonist targeting HTR3B, HTR3C, HTR3D, HTR3E (Novartis, 29669)
Link: https://pubchem.ncbi.nlm.nih.gov/compound/29669
